Striatum RNA M16 Module (Lightcyan) PMID26900923
Homo sapiens, Enrichr library HDSigDB Human 2021

Study: PMID:26900923
Set type: gene signatures collected for Huntington's disease research
Resource: https://www.hdinhd.org/

Genes (285):
ACAP1, ACOT1, ACOT2, ACOX2, ADAM5, ADGB, ADGRV1, AK7, AK8, AKAP14, ANXA1, ANXA2, ANXA2P2, ANXA8, ANXA8L1, ARMC3, ARMH1, ASCL1, ASPM, AURKB, BACE2, BDH2, BUB1, C1QTNF3, C3,
CALCOCO2, CALML4, CAPSL, CATIP, CCDC121, CCDC146, CCDC162P, CCDC170, CCDC180, CCDC24, CCDC33, CCDC40, CCDC78, CCDC81, CCNB1, CD109, CD24, CDCA3, CDCA7, CDHR3, CDK1, CENPF, CES1, CES1P1, CFAP100,
CFAP126, CFAP144, CFAP144P1, CFAP161, CFAP184, CFAP221, CFAP263, CFAP299, CFAP43, CFAP44, CFAP45, CFAP46, CFAP52, CFAP53, CFAP54, CFAP57, CFAP58, CFAP65, CFAP70, CFAP73, CFAP77, CFAP97D2, CIMAP1B, CIMAP3, CIMIP2B,
CIMIP2C, CKAP2L, COL6A5, COL8A2, CPN1, CRB2, CRYGN, CSRP2, CXCR4, CYBRD1, DEUP1, DIO3OS, DLEC1, DLGAP5, DLX1, DLX2, DNA2, DNAAF1, DNAAF3, DNAAF6, DNAI1, DNAI3, DNAI7, DNAJB13, DNALI1,
DPY19L2, DPY19L2P1, DPY19L2P2, DRAXIN, DRC11, DRC12, DRC5, DRC7, DRC9, DSC2, DSC3, DTHD1, DYDC1, DYNLRB2, DYNLT4, DYNLT5, E2F7, ECRG4, ECT2L, EFCAB11, EFHB, EFHC1, EMP1, EPPK1, ERICH2,
ESCO2, ESPL1, FAM167A, FAM216B, FAM47E, FAM47E-STBD1, FANCA, FBLN7, FBXL13, FHAD1, FOLR1, FOXJ1, FOXM1, FSIP1, FZD5, GGTA1, GLB1L2, GOT1L1, GRAMD1C, GSX1, HDC, HMGB2, HMMR, HOATZ, HP,
HPR, HYDIN, IGFBPL1, IKBKE, IQCK, JHY, KCNMB1, KCNN4, KIAA2012, KIF18B, KIF19, KIF2C, KIF6, KNL1, KNTC1, KRT18, KRT8, LBP, LGALS3, LMNB1, LRGUK, LRP2, LRRC18, LRRC23, LRRC34,
LRRC36, LRRC43, LRRC46, LRRC71, LRRC74B, LRTOMT, MAPK15, MCM6, MDH1B, MKI67, MLF1, MORN3, MORN5, MXRA8, MYB, MYCBPAP, NCAPG, NDC80, NEIL3, NEK5, NME5, NME9, NUF2, ODAD1, ODAD2,
ODAD4, PAWR, PBK, PCLAF, PI15, PIH1D2, PIMREG, PKLR, PPP1R36, PRELP, PRR29, PRRG4, RARRES2, RD3, RGS22, RIIAD1, RRM2, RSPH1, RSPH14, RSPH4A, SAXO2, SAXO4, SCN7A, SCTR, SFRP1,
SGCG, SHISAL2A, SLC14A2, SLC26A3, SLC28A3, SLC39A4, SLC43A3, SLC6A19, SNTN, SOX4, SPACA9, SPAG16, SPAG17, SPAG8, SPATA18, SPEF2, SPTLC2, SPTLC3, SRL, STOML3, STYXL1, TCEA3, TCP11, TEKT1, TEKT3,
TEX26, TGIF1, TICRR, TM4SF1, TMEM212, TOGARAM2, TOMT, TOP2A, TP73, TRAF1, TROAP, TSKU, TSNAXIP1, TSPAN18, TTC16, TTC21A, TTC29, TTLL10, TTLL6, TTLL8, UBE2C, UBXN10, UCMA, UHRF1, UNC5CL,
UOX, VIM, VIT, VWA3A, VWA5B1, WDR38, WDR93, ZBBX, ZNF185, ZNF474
